Organism: Homo sapiens
Source: Enrichr library L1000 Kinase and GPCR Perturbations
Set type: genes differentially expressed after knockdown, knockout, mutation or overexpression of the named gene
Resource: https://clue.io/

Up-regulated or higher (300):
ABCG4, ACAA1, ACAT2, ACOX1, ACTA2, ADAMTSL2, ADAMTSL4, ADCYAP1R1, ADO, ALX3, ANK3, AP3B1, APOO, AQP6, ARHGEF15, ASMTL-AS1, AVP, BAG5, BAIAP2, BCKDHA, BMP8B, BMS1, BRMS1, BRS3, BTNL3,
C22orf31, CA7, CASKIN2, CASP10, CBLB, CCDC33, CCDC85B, CCP110, CD40LG, CDC25B, CDK3, CDS1, CEACAM21, CEACAM3, CERK, CFL1, CHIA, CHST3, CNGB1, COQ7, CPLANE2, CPM, CPSF6, CRYBA2, CRYBB3,
CRYGA, CRYGD, CSNK1E, CTLA4, CXCR3, CYP2U1, DECR1, DISC1, DKFZP434A062, DMAC2, DNMT3A, DOCK9, DOK4, DRD4, DTNB, EBNA1BP2, EEF1A1, EEF1G, EMC3, EPB41L5, EPN3, ESPN, EXOG, EXOSC4, FAM153A,
FBXL18, FGF21, FGF4, FN3K, FNDC8, G3BP1, GAPVD1, GCGR, GCKR, GDAP2, GFOD2, GFOD3P, GFRA2, GLE1, GML, GNAS, GPRC5D, GRIP2, GRK6, GRTP1, GSTCD, GTPBP1, HERC2P3, HESX1, HIF1A,
HMGCR, HOXA6, HRH3, HYDIN, IBA57, ICA1, IDE, IFNA6, IGSF9B, IL13, IL16, IL18BP, IL21, INSRR, ITSN2, KCNA4, KCNC4, KCNH4, KCNK7, KEAP1, KIAA1614, KIAA1661, KIDINS220, KIT, KLHL20,
KLHL29, KLHL3, KLK14, KRT19P2, KRTAP5-9, LAP3, LARP7, LENEP, LFNG, LIMK1, LMO1, LMX1B, LOC100129648, LOC100131510, LOC100288594, LOC440792, LOC730227, LOXL3, LRP5L, LTA, LY6G6E, MAP3K9, MAST1, MAU2, MEGF6,
METTL13, MFAP3, MIA2, MID2, MLYCD, MNMIP1, MOCS3, MRPL28, MSH3, MTHFSD, MTNR1A, MTOR, MUL1, MVK, MYT1, NCR2, NDUFA2, NENF, NEUROD4, NIPBL, NOS1, NOSIP, NRF1, NRG2, NRXN1,
NSD3, NSUN3, NTN3, NUP88, OR1D2, OR7E19P, P2RX6, PBX2, PCDHGA9, PEX7, PFKFB2, PGM5, PHF21A, PHKB, PHTF2, PICK1, PLAAT2, PMS2P2, POU3F1, PPIE, PPP1R3D, PPP2R5E, PPP3R1, PRDM16, PRDM5,
PREPL, PSG1, PTPN21, PVT1, QTRT1, RAB27A, RAD50, RANBP17, RAX, RBM23, RIOX1, RNF208, ROS1, RPL12, RPL13, RPL17, RPL21, RPL23A, RPL27, RPL30, RPL32, RPL39L, RPL41, RPL7A, RPLP0,
RPLP1, RPS10, RPS12, RPS14, RPS15, RPS16, RPS18, RPS19, RPS23, RPS27, RPS29, RPS4X, RPS6, RPSA, RREB1, RRP7A, SCN10A, SCTR, SIRT4, SIRT5, SLC11A2, SLC22A14, SLC38A12, SMAD9, SMG6,
SNX13, SPN, SRC, SUGP1, SURF2, SYN2, TAS2R14, TBP, TBX4, TBX5, TCF25, TCP10L, THTPA, TLX2, TMEM161A, TMLHE, TNR, TOMM40, TOMM70, TP73, TREX2, TRIM62, TRPV5, TSKU, TWF2,
UBE4B, USP2, USP46, VAX2, VDAC1, VGF, VPS41, WDR59, XPNPEP3, YLPM1, YME1L1, ZC3H14, ZC3H7B, ZDHHC8BP, ZFHX2, ZFTRAF1, ZIM2, ZNF174, ZNF177, ZNF235, ZNF282, ZNF324, ZNF667, ZNF764, ZNF783

Down-regulated or lower (300):
ABCD4 ACADS ACAP2 ACKR2 ADAM18 ADAM3A ADARB2 ADCY10 ADCYAP1 ADD1 ADGRE5 ADRA1A AGTR2 AKAP6 ANKRD36BP2 AOC4P ARL6IP4 ARSB ASPA ATG10 ATP11A AVPR1A BLK BPNT1 BRIP1
BRSK2 BTF3P11 C22orf46P CAB39 CACNA1C CACNA1E CALU CAPN11 CASC3 CAV3 CBFA2T2 CBLL1 CCNK CCS CD300C CD8B CDH8 CDKL1 CDKL5 CDY1 CEP41 CETN1 CGRRF1 CHAT CHML
CLCN7 CNDP2 CNGB3 CNTNAP3B COL19A1 CRHR2 CRYBA1 CYLC2 DCTD DGCR6L DHRS7 DLX4 DOC2A DOT1L DYRK3 ELL ELOA2 ELSPBP1 EMILIN2 ENOX2 ENTPD2 EXOSC1 EZH1 F2RL3 FAM13C
FAM182B FAM204A FBXO24 FBXW10B FCGR1A FER1L4 FETUB FGF22 FLT4 FMO6P FOSL1 FOXB1 FYN FZR1 GARNL3 GBX2 GDF15 GIT2 GJA9 GNAT2 GOLT1B GP5 GP6 GPR137 GPR68
GPR75 GPR85 H1-1 H1-5 H2AC16 H2BC14 H2BC3 H3-4 H3C1 H3C11 H4C13 HES2 HFE HLA-DRB4 HNRNPA3P1 HOXA4 HOXB6 HS1BP3 HS3ST3B1 HSF2 IL1RAPL2 IL23A INCENP INTS3 IQSEC2
ITGB1 ITGB8 KCNJ13 KCNJ9 KCNQ3 KCNV2 KIAA0408 KIF2C KIR2DL1 KIRREL1 KLF12 KLHL1 KRT3 KRTAP9-9 LAMB4 LCAT LILRA2 LINC00837 LOC100127886 LOC100130331 LOC100130354 LOC100131298 LOC100287483 LOC100294145 LOC51145
LOC57399 LPAL2 LPGAT1 LRRC40 MAG MAGOH2P MAP3K10 MAPK7 MAPKAPK2 MASP1 MAST2 MCFD2 MCM3AP MGC13053 MGC4859 MLNR MORC1 MRM3 MS4A5 MYO7B NACA2 NAGLU NAT8B NCAPH2 NCLN
NCR1 NECTIN1 NGDN NMUR1 NOCT NOX3 NPHP1 NR2E3 NTSR1 NYX OCM2 OPRM1 OR2W1 OR7C2 OR7E87P OSBPL7 P2RX3 P2RY4 PARD6B PAX3 PCDHA2 PCDHGB6 PCID2 PDE6C PDIA5
PDX1 PI4KB PKD2L2 POLR2A POU3F4 PPARG PPFIA2 PPIAL4A PRAMEF11 PREX2 PRKAA2 PRKCE PRMT2 PSMD4 PSPN PTGDR2 PTK2B PTPN1 PURG RAB33B RAB7A RAB9BP1 RAD21L1 RAD51B RBBP9
RBM26 RCVRN RGS6 RNF126 RNF126P1 RPL23AP53 SAFB SAXO6 SBF1 SCAND2P SENP5 SHMT1 SIGLEC7 SIKE1 SLC13A1 SLC24A1 SLC35A2 SLC5A12 SLC5A4 SLC9A3 SMAD5-AS1 SMG7-AS1 SMIM2 SOX14 SPACA1
SPAG7 SPAG8 SPATA1 SSTR5 TAAR3P TAAR5 TAF13 TAF1A TAF6 TAF7L TAS2R3 TAS2R7 TAS2R9 TBC1D22B TEF TEX12 THPO TIMP1 TLK2 TLL2 TMEM8B TNP2 TPT1P8 TRIM15 TRMT44
TRPM3 TSR3 TTC38 TTTY2 TUBB3 TUBB4B TUBB6 TULP2 USP12 VIPR2 VPS45 VPS53 VPS72 WDR62 YES1 ZBTB25 ZC2HC1C ZNF154 ZNF214 ZNF384 ZNF407 ZNF460 ZNF549 ZSCAN12 ZXDB

Gene list: CD97 knockdown 96h PC3
